Organism: Homo sapiens
Source: Harmonizome dataset Tahoe Therapeutics Tahoe 100M Perturbation Atlas
Set type: drug perturbation
Association: gene-drug perturbation associations by differential expression of gene following drug perturbation
Measurement: gene expression by RNA-seq

Increased expression (100):
CEACAM5 AHR SRRM2 ATM TOP2A HSP90B1 HYOU1 MKI67 CALR NPSR1 MECOM DSPP ATF7IP2 TRIM31 SHROOM3 NPM1 SMC4 PRSS3 CD46 MUC13 HSD17B12 TNRC6B CENPF TNRC18 SKAP2
PHF3 POF1B ASPM CADPS2 PIP5K1B BPTF ZNF146 STAT1 TRIP12 PHIP ERC1 ASH1L PLS1 CEP57 PDIA3 USO1 KDM4C EHF ARHGAP11A CKAP2 HMMR KIF4A UGGT2 TTC3 AKAP9
VPS13B NFE2L1 COG6 CENPE DNAJB11 KLF3 FRY LRBA ZNF451 AKAP11 TENM1 TPP2 PARP14 SGO2 LARP1B FAM120A PLSCR1 VPS13C SPATS2L EIF5 EPSTI1 TNRC6C UBN2 RPN1 ITPR2
IRF1 EXOC4 FDFT1 SETX PAPOLA RBBP6 SMC1A DHX40 ADD3 HUWE1 EIF4G1 TTC17 ADAM10 CEMIP2 PDS5B SET GAN GALK2 DDX60 CANX ITCH DDX60L ANP32B HSPA8 NUCB2

Decreased expression (100):
- TMSB10 (thymosin beta 10)
- HSPA5 (heat shock protein family A (Hsp70) member 5)
- TPT1 (tumor protein, translationally-controlled 1)
- EMP1 (epithelial membrane protein 1)
- RPL35A (ribosomal protein L35a)
- FTL (ferritin light chain)
- GAPDH (glyceraldehyde-3-phosphate dehydrogenase)
- S100A6 (S100 calcium binding protein A6)
- RPL23 (ribosomal protein L23)
- RPLP1 (ribosomal protein lateral stalk subunit P1)
- EZR (ezrin)
- PTMA (prothymosin alpha)
- AHNAK (AHNAK nucleoprotein)
- ANXA2 (annexin A2)
- ACTN4 (actinin alpha 4)
- RPS19 (ribosomal protein S19)
- NDRG1 (N-myc downstream regulated 1)
- KRT18 (keratin 18)
- S100A10 (S100 calcium binding protein A10)
- KRT19 (keratin 19)
- LCN2 (lipocalin 2)
- LOC112694756 (uncharaterized LOC112694756)
- RPS25 (ribosomal protein S25)
- MAML2 (mastermind like transcriptional coactivator 2)
- S100P (S100 calcium binding protein P)
- AGR2 (anterior gradient 2, protein disulphide isomerase family member)
- PGK1 (phosphoglycerate kinase 1)
- RPS8 (ribosomal protein S8)
- ATF5 (activating transcription factor 5)
- HMGA1 (high mobility group AT-hook 1)
- RPS6 (ribosomal protein S6)
- FTH1 (ferritin heavy chain 1)
- B2M (beta-2-microglobulin)
- HNRNPA2B1 (heterogeneous nuclear ribonucleoprotein A2/B1)
- RPL34 (ribosomal protein L34)
- RPL19 (ribosomal protein L19)
- ITGA6 (integrin subunit alpha 6)
- LAMB3 (laminin subunit beta 3)
- SNX9 (sorting nexin 9)
- S100A11 (S100 calcium binding protein A11)
- RPL26 (ribosomal protein L26)
- RPS21 (ribosomal protein S21)
- GARS1 (glycyl-tRNA synthetase 1)
- S100A9 (S100 calcium binding protein A9)
- LRRFIP1 (LRR binding FLII interacting protein 1)
- ERO1A (endoplasmic reticulum oxidoreductase 1 alpha)
- ACTG1 (actin gamma 1)
- KRT8 (keratin 8)
- EIF1 (eukaryotic translation initiation factor 1)
- YWHAZ (tyrosine 3-monooxygenase/tryptophan 5-monooxygenase activation protein zeta)
- ANKRD10 (ankyrin repeat domain 10)
- ATXN1 (ataxin 1)
- TM4SF1 (transmembrane 4 L six family member 1)
- RPL12 (ribosomal protein L12)
- GPRC5A (G protein-coupled receptor class C group 5 member A)
- IGF2BP2 (insulin like growth factor 2 mRNA binding protein 2)
- AGAP1 (ArfGAP with GTPase domain, ankyrin repeat and PH domain 1)
- EEPD1 (endonuclease/exonuclease/phosphatase family domain containing 1)
- RPS24 (ribosomal protein S24)
- FLNB (filamin B)
- TES (testin LIM domain protein)
- POTEF (POTE ankyrin domain family member F)
- SEPTIN9 (septin 9)
- ANXA1 (annexin A1)
- TUBA1B (tubulin alpha 1b)
- LLGL2 (LLGL scribble cell polarity complex component 2)
- C6orf132 (chromosome 6 open reading frame 132)
- YWHAB (tyrosine 3-monooxygenase/tryptophan 5-monooxygenase activation protein beta)
- RPS3 (ribosomal protein S3)
- TUBB4B (tubulin beta 4B class IVb)
- KRT7 (keratin 7)
- UBE2H (ubiquitin conjugating enzyme E2 H)
- HMGB1 (high mobility group box 1)
- P4HB (prolyl 4-hydroxylase subunit beta)
- TUBB (tubulin beta class I)
- DSG2 (desmoglein 2)
- GNAS (GNAS complex locus)
- HLA-A (major histocompatibility complex, class I, A)
- ANO1 (anoctamin 1)
- WDR45B (WD repeat domain 45B)
- LMO7 (LIM domain 7)
- IFI27 (interferon alpha inducible protein 27)
- CMIP (c-Maf inducing protein)
- PPDPF (pancreatic progenitor cell differentiation and proliferation factor)
- ATP1B1 (ATPase Na+/K+ transporting subunit beta 1)
- RPL18 (ribosomal protein L18)
- GSTP1 (glutathione S-transferase pi 1)
- AKAP13 (A-kinase anchoring protein 13)
- IARS1 (isoleucyl-tRNA synthetase 1)
- AGR3 (anterior gradient 3, protein disulphide isomerase family member)
- RPL35 (ribosomal protein L35)
- LDHA (lactate dehydrogenase A)
- ESYT2 (extended synaptotagmin 2)
- LMNA (lamin A/C)
- JMJD1C (jumonji domain containing 1C)
- AREG (amphiregulin)
- PCSK5 (proprotein convertase subtilisin/kexin type 5)
- FGFR2 (fibroblast growth factor receptor 2)
- RPS27 (ribosomal protein S27)
- TMC5 (transmembrane channel like 5)

Gene list: Daptomycin_KATO III
Daptomycin perturbation in KATO III cell line (Tahoe Therapeutics)
